Set: LJP008 HEPG2 24H-I-BET-0.12
Species: Homo sapiens
Database: Enrichr library LINCS L1000 Chem Pert
Set type: genes differentially expressed after treatment with a drug or compound
Resource: https://clue.io/

Up-regulated or higher (39):
- GPR137B (G protein-coupled receptor 137B)
- ETV5 (ETS variant transcription factor 5)
- DNAJC6 (DnaJ heat shock protein family (Hsp40) member C6)
- NNMT (nicotinamide N-methyltransferase)
- ACVR1 (activin A receptor type 1)
- PCDH9 (protocadherin 9)
- SERPINI1 (serpin family I member 1)
- CXCL3 (C-X-C motif chemokine ligand 3)
- MME (membrane metalloendopeptidase)
- IL6 (interleukin 6)
- MUC2 (mucin 2, oligomeric mucus/gel-forming)
- PSMD4 (proteasome 26S subunit ubiquitin receptor, non-ATPase 4)
- ADD3 (adducin 3)
- AKAP12 (A-kinase anchoring protein 12)
- RPA3 (replication protein A3)
- DMAC2L (distal membrane arm assembly component 2 like)
- H2AC6 (H2A clustered histone 6)
- FABP7 (fatty acid binding protein 7)
- TFAP2A (transcription factor AP-2 alpha)
- GAS1 (growth arrest specific 1)
- PLAU (plasminogen activator, urokinase)
- ANO10 (anoctamin 10)
- GATA3 (GATA binding protein 3)
- NTS (neurotensin)
- NELL2 (neural EGFL like 2)
- CTSB (cathepsin B)
- GPNMB (glycoprotein nmb)
- CREG1 (cellular repressor of E1A stimulated genes 1)
- JCHAIN (joining chain of multimeric IgA and IgM)
- CXCL2 (C-X-C motif chemokine ligand 2)
- FEZ1 (fasciculation and elongation protein zeta 1)
- MCAM (melanoma cell adhesion molecule)
- IFI27 (interferon alpha inducible protein 27)
- CXCL1 (C-X-C motif chemokine ligand 1)
- SERPINA1 (serpin family A member 1)
- TFAP2B (transcription factor AP-2 beta)
- RHOV (ras homolog family member V)
- PLA2G4A (phospholipase A2 group IVA)
- FUCA1 (alpha-L-fucosidase 1)

Down-regulated or lower (34):
- DNAJB6 (DnaJ heat shock protein family (Hsp40) member B6)
- SOX4 (SRY-box transcription factor 4)
- CD24 (CD24 molecule)
- TACSTD2 (tumor associated calcium signal transducer 2)
- LAPTM5 (lysosomal protein transmembrane 5)
- IRAG2 (inositol 1,4,5-triphosphate receptor associated 2)
- SLC27A2 (solute carrier family 27 member 2)
- PCLAF (PCNA clamp associated factor)
- HPGD (15-hydroxyprostaglandin dehydrogenase)
- CEACAM5 (CEA cell adhesion molecule 5)
- IGFBP5 (insulin like growth factor binding protein 5)
- RAD51C (RAD51 paralog C)
- NFATC3 (nuclear factor of activated T cells 3)
- AEBP1 (AE binding protein 1)
- QPRT (quinolinate phosphoribosyltransferase)
- CEACAM6 (CEA cell adhesion molecule 6)
- KIT (KIT proto-oncogene, receptor tyrosine kinase)
- MECOM (MDS1 and EVI1 complex locus)
- IGFBP2 (insulin like growth factor binding protein 2)
- SPP1 (secreted phosphoprotein 1)
- MYBPC1 (myosin binding protein C1)
- C7 (complement C7)
- CTSH (cathepsin H)
- CRIP1 (cysteine rich protein 1)
- MTA1 (metastasis associated 1)
- TBC1D4 (TBC1 domain family member 4)
- COL1A1 (collagen type I alpha 1 chain)
- NUPR1 (nuclear protein 1, transcriptional regulator)
- IL1RN (interleukin 1 receptor antagonist)
- MALL (mal, T cell differentiation protein like)
- LOC100505650
- HOPX (HOP homeobox)
- CD200 (CD200 molecule)
- FABP5 (fatty acid binding protein 5)
